Organism: Homo sapiens
Source: Harmonizome dataset Tahoe Therapeutics Tahoe 100M Perturbation Atlas
Set type: drug perturbation
Association: gene-drug perturbation associations by differential expression of gene following drug perturbation
Measurement: gene expression by RNA-seq

Increased expression (100):
POTEF, HSP90AB1, NPM1, MYO6, ASPH, PABPC1, HNRNPU, ADAM9, TOP2A, MYH9, FNDC3B, RNF145, HNRNPDL, TPM3, FXR1, HNRNPA1, TFG, CCNL1, APLP2, DYRK1A, EIF4G2, HMGB2, COPA, PCBP2, RBPJ,
MAP4K5, DSPP, NUP58, GRB10, HNRNPC, YWHAZ, HSPA8, KMT2E, PAPOLA, HNRNPA2B1, WAC, LDHA, KDM6A, CCNB1, LRRFIP2, TBL1XR1, MIER1, AREG, VEGFA, MSN, ARRDC3, YTHDC1, PUM1, PDIA6, CANX,
CD109, SPTBN1, SEC23A, GPBP1, G3BP2, TMF1, NCKAP1, ITCH, FUT8, PPP4R1, RBM39, SLMAP, PPP1R15A, UBA6, ECT2, HNRNPM, YWHAE, MBNL1, CNOT1, CKAP5, UBR5, MKLN1, HDGF, MYL6, HNRNPH1,
ACTR3, HSP90AA1, ADGRF1, STRN3, HELZ, DNAJC5, QKI, DST, FAM13A, HUWE1, TSC22D2, HNRNPH3, CTNNA1, PSMD14, AKAP13, YWHAG, ANLN, CAPZA2, MYOF, TRIO, PICALM, APP, CALR, ANXA5, PTPRJ

Decreased expression (100):
- GAPDH (glyceraldehyde-3-phosphate dehydrogenase)
- HSPA5 (heat shock protein family A (Hsp70) member 5)
- TMSB10 (thymosin beta 10)
- ACTG1 (actin gamma 1)
- FTL (ferritin light chain)
- LAMB3 (laminin subunit beta 3)
- NDRG1 (N-myc downstream regulated 1)
- TPT1 (tumor protein, translationally-controlled 1)
- ITGA2 (integrin subunit alpha 2)
- RPL35A (ribosomal protein L35a)
- RPLP1 (ribosomal protein lateral stalk subunit P1)
- RPL34 (ribosomal protein L34)
- FN1 (fibronectin 1)
- MT2A (metallothionein 2A)
- S100A6 (S100 calcium binding protein A6)
- HMGA1 (high mobility group AT-hook 1)
- LAMC2 (laminin subunit gamma 2)
- EFNA5 (ephrin A5)
- RPS19 (ribosomal protein S19)
- IFI27 (interferon alpha inducible protein 27)
- RPS8 (ribosomal protein S8)
- RPL23 (ribosomal protein L23)
- S100A10 (S100 calcium binding protein A10)
- SAMD4A (sterile alpha motif domain containing 4A)
- RPL9 (ribosomal protein L9)
- RPLP2 (ribosomal protein lateral stalk subunit P2)
- SERPINB1 (serpin family B member 1)
- LOC112694756 (uncharaterized LOC112694756)
- ELL2 (elongation factor for RNA polymerase II 2)
- RPL8 (ribosomal protein L8)
- IFI6 (interferon alpha inducible protein 6)
- HLA-B (major histocompatibility complex, class I, B)
- ISG15 (ISG15 ubiquitin like modifier)
- SDC4 (syndecan 4)
- CD55 (CD55 molecule (Cromer blood group))
- RPL37 (ribosomal protein L37)
- RPS23 (ribosomal protein S23)
- RPL11 (ribosomal protein L11)
- RPL30 (ribosomal protein L30)
- IFITM3 (interferon induced transmembrane protein 3)
- PTMA (prothymosin alpha)
- RPS27A (ribosomal protein S27a)
- EIF1 (eukaryotic translation initiation factor 1)
- RACK1 (receptor for activated C kinase 1)
- RNF19A (ring finger protein 19A, RBR E3 ubiquitin protein ligase)
- RPS21 (ribosomal protein S21)
- RPL35 (ribosomal protein L35)
- RPS29 (ribosomal protein S29)
- EEF1D (eukaryotic translation elongation factor 1 delta)
- S100A9 (S100 calcium binding protein A9)
- RPL32 (ribosomal protein L32)
- RPL12 (ribosomal protein L12)
- PLEC (plectin)
- RPS13 (ribosomal protein S13)
- RPL37A (ribosomal protein L37a)
- PLSCR1 (phospholipid scramblase 1)
- ERC2 (ELKS/RAB6-interacting/CAST family member 2)
- IFI16 (interferon gamma inducible protein 16)
- RPS3 (ribosomal protein S3)
- HLA-A (major histocompatibility complex, class I, A)
- IFITM1 (interferon induced transmembrane protein 1)
- RPL38 (ribosomal protein L38)
- CSTB (cystatin B)
- CTSB (cathepsin B)
- BASP1 (brain abundant membrane attached signal protein 1)
- TM4SF1 (transmembrane 4 L six family member 1)
- DUSP6 (dual specificity phosphatase 6)
- FTH1 (ferritin heavy chain 1)
- PARP14 (poly(ADP-ribose) polymerase family member 14)
- RPL36 (ribosomal protein L36)
- TUBB4B (tubulin beta 4B class IVb)
- SMAD3 (SMAD family member 3)
- LMNA (lamin A/C)
- MAP1B (microtubule associated protein 1B)
- BLZF1 (basic leucine zipper nuclear factor 1)
- RPS24 (ribosomal protein S24)
- GNAS (GNAS complex locus)
- VIM (vimentin)
- SLC38A1 (solute carrier family 38 member 1)
- KIAA1217 (KIAA1217)
- FLNA (filamin A)
- CDCP1 (CUB domain containing protein 1)
- LGALS1 (galectin 1)
- KLF6 (KLF transcription factor 6)
- RPS5 (ribosomal protein S5)
- NPC2 (NPC intracellular cholesterol transporter 2)
- RPL27A (ribosomal protein L27a)
- ARF1 (ARF GTPase 1)
- ATXN1 (ataxin 1)
- PLAUR (plasminogen activator, urokinase receptor)
- RPL26 (ribosomal protein L26)
- G0S2 (G0/G1 switch 2)
- RPS16 (ribosomal protein S16)
- OSMR (oncostatin M receptor)
- RPL19 (ribosomal protein L19)
- RAB7A (RAB7A, member RAS oncogene family)
- ERO1A (endoplasmic reticulum oxidoreductase 1 alpha)
- RPS27 (ribosomal protein S27)
- FBXO32 (F-box protein 32)
- RPS14 (ribosomal protein S14)

Gene list: Menadione_NCI-H2347
Menadione perturbation in NCI-H2347 cell line (Tahoe Therapeutics)
